Organism: Homo sapiens
Source: DSigDB
Evidence: expression signature from Connectivity Map microarrays

Down in HL60 cells (1):
LINC00273

Up in PC3 cells (2):
APP, ANGPTL4

Compound: tiratricol
